Organism: Mus musculus
Source: Enrichr library RNAseq Automatic GEO Signatures Mouse
Set type: genes differentially expressed between conditions of a GEO RNA-seq study

Up-regulated or higher (250):
1700001J11Rik, Abca3, Abcc8, Abhd14b, Acaca, Acadvl, Add2, Aff3, Akap9, Ank2, Ankrd27, Ap1b1, Ap3b2, Ap3d1, Ap4m1, Apc2, Arrdc4, Asic1, Asxl3, Atp1a3, Bace1, BC037034, Bcl7c, Bend5, Bop1,
Brd9, Bsn, Bzw2, C920009B18Rik, Ca11, Cacna1b, Cacna2d1, Calr, Camsap3, Carmil3, Cars2, Caskin1, Cd24a, Cep85l, Cers5, Cgn, Chl1, Clmp, Clstn2, Cnst, Cntn2, Cpt1c, Cracd, Crmp1, Cttnbp2,
Cux2, Cyfip2, D630045J12Rik, Dcp1b, Disp2, Dock4, Dok3, Dpysl5, Dscam, Dse, Dynll1, Eif4g1, Entr1, Entrep3, Epb41l3, Ephb2, Eps15l1, Erich1, Exoc1, Exoc6b, Fam169a, Fam20c, Fbxl18, Fdft1, Fdxacb1,
Fhod3, Fnbp1l, Frmd5, Frmd6, Fryl, Gars1, Gcg, Gimap6, Gipr, Gm10193, Gm14308, Gm21992, Gm2420, Gm28042, Gm2810, Gm3173, Gm6525, Gmip, Gnai1, Gnptg, Gpatch3, Gpc2, Gpm6a, Gpr107, Gpr137c,
Gpr162, Grik5, Herc3, Hs6st2, Hsp90b1, Hspa8, Iglon5, Igsf3, Ints1, Ints3, Itpr1, Itsn1, Jakmip1, Jakmip2, Kalrn, Kcnab3, Kcnq2, Kctd17, Khdrbs2, Kif5a, Klhl8, L1cam, Lrch2, Lztr1, Fez1,
Manf, Map3k13, Map3k9, Map4k2, Mapk11, Marchf8, Masp1, Mast1, Mast2, Mcoln1, Mical3, Mink1, Mllt3, Mprip, Mroh1, Mtfr1, Mvd, Myl6b, Myo9b, Myt1l, Nav3, Nherf2, Niban3, Nicn1, Nmnat1,
Nmnat2, Nos1, Nr6a1, Nrip2, Nt5dc3, Nudt8, Oprl1, P3h3, Pclo, Pde4dip, Pdf, Pdia6, Pdss2, Pdzrn3, Pi15, Pitpnc1, Pla2g6, Plekha1, Pln, Plod3, Plxna3, Polb, Ppip5k2, Ppme1, Ppp1r10,
Prame62, Prrt2, Ptpn5, Pzp2, Rab30, Rapgef6, Rbm5, Robo2, Rusc1, Cabp1, Sarm1, Satb2, Sbf2, Schip1, Scrn1, Sel1l, Sema3f, Sema6d, Serpini1, Shank1, Shisa7, Sirt7, Slc26a10, Slc35b4, Slc4a8,
Snap47, Snapc4, Sncaip, Snx32, Sobp, Spns2, Sptan1, Sptbn1, Sptbn2, Srrd, St8sia1, Stac2, Stk32b, Supt5, Sv2a, Tbc1d30, Tbce, Tert, Tes, Tgfb1, Thbs3, Tiam2, Timm44, Tmeff1, Tmem229b,
Tmem44, Trim17, Trim67, Triobp, Trpc2, Tsc2, Ttbk1, Txnip, Uba1, Ube2ql1, Unc13a, Usp33, Vps9d1, Washc2, Ywhaq-ps3, Zbtb40, Zc2hc1a, Zc3h4, Zfp2, Zfp341, Zfp354a, Zfp398, Zfp57, Zfyve16, Zgpat

Down-regulated or lower (250):
Phka1, Creb3l2, Col18a1, Aspm, Sowahc, Lbr, Iqgap3, Clip4, Adgrv1, Adgrb1, Dgkz, Mid1ip1, Plpp3, Cd109, Tlcd1, Cdk2, Dnmt3a, Sinhcaf, Ncapg2, Dek, Tjp1, Col5a1, Ticrr, Pdpn, Cdkn3,
Sri, Cenpa, Cacna2d3, Clu, Gm14391, Eya1, Cnksr3, Duxbl1, Suclg2, Qki, Pkmyt1, Gpx8, Pde3a, Raver2, Col5a2, Ak4, Emp2, Asrgl1, Igsf11, Pcsk5, Lrp1b, Gldc, Dtna, Kbtbd11, Veph1,
Slitrk3, Notch1, Abhd4, Rad54l, Sesn3, Ncaph, Col4a1, Nlgn1, Dio3, Lhx9, Pax6, Dipk2a, Asf1b, Pus7l, Atf5, Rcn1, Megf11, Sfrp2, Nkd1, Mcm6, Vim, Tead1, Dpysl4, Fzd8, Acadm,
Plxdc2, Sap30, Mro, Cyp2j9, Kntc1, 2810459M11Rik, Prmt8, E130114P18Rik, Smoc1, Gm6548, Slc16a6, Prkcb, Jam2, Ptpru, H2ax, Tpbg, Col4a5, Nup62, Rragd, Scara3, Ifit2, Lmo3, Arl4c, Igfbp5, Rasa3,
Btbd17, Cdca2, Rprm, Sulf1, Syn2, Ccna2, Kif11, Slc24a3, Ptprg, Gli1, Micu3, Kif18b, Bard1, Dnajc10, Arxes2, Bub1, Mapkapk2, Lamp2, Zfp1009, Emx2, Timeless, Ipmk, Slc44a1, Neil3, FUT10,
Zfp395, Shcbp1, Ptgfrn, Mfap4, Ascl1, Wnt5a, Radx, Cfap20dc, Eri1, Sox9, Sardh, Dsn1, Fbln1, Utrn, Gng12, Hap1, Kif15, Cdkn2c, Erf, Zfpm2, Igsf21, Spdya, Cldn12, Ezr, Spag5,
Mttp, Plce1, Gm14418, Cerkl, Synpr, Calcrl, Ankle1, Metrn, Gprc5b, Tns1, Fgfrl1, Vit, Snta1, Rcan3, Chd1l, Ndrg2, Prag1, AI464131, Cadm1, Mmp14, Dennd2b, Tmem170b, Slc2a13, Prps2, Plod2,
Dbi, Grik2, Setd5, Skil, Gstm5, Cdk1, Nek11, Anln, Arap2, Cdca5, Amigo2, Notch3, Hspg2, Plk1, Kif20a, Htra1, Axin2, Apcdd1, Adh6b, Pcdh10, Cpne2, AC149090.1, Spry2, Gm11400, Wnt8b,
Tgif1, Tmem181b-ps, Fgd6, Purb, Gja1, Ptpre, Gfra1, Rtkn2, Melk, Tenm1, Psat1, Sytl5, Arhgef40, Gpd2, Col26a1, Esco2, Tnfrsf19, Mns1, Egln3, Kifc1, BC067074, Dnah7b, Rftn2, Rnf180, Dcp2,
G2e3, Zranb2, Minar2, Gm14296, Zfp703, Xrcc5, Cbx6, Abcg2, Cdca3, Tbc1d8b, Rbm24, Vwa5a, Aurkb, St6galnac5, Nr2e1, Tmem132c, Zfp36l1, Daam2, Olfml2a, Acsbg1, Glis3, Cenpq, Prox1, Ctdsp2, Foxo1

Set: Setd5 Haploinsufficiency Connectivity Autistic-Like GSE121099 1
Study: GSE121099
